Set: BRD-K67808578_1391-0741_MCF7_24.0_h_10.0_um
Species: Homo sapiens
Database: Harmonizome dataset LINCS L1000 CMAP Signatures of Differentially Expressed Genes for Small Molecules
Set type: small molecule perturbation
Association: gene-small molecule associations by differential expression of gene following small molecule perturbation
Measurement: gene expression by L1000 assay

Increased expression (65):
LRP4 ERBB2 1060P11.3 H2BC5 AKR1B10 PTX3 LAMB1 RARRES1 ABCB6 TXNRD1 RAP1GAP TSKU DDIT4 SERPINE2 CCR7 S100P GADD45A KAZN SLC2A1 MSX1 DHRS2 DDX21 RRS1 IER5 GCLM
GPX3 NQO1 RHOBTB3 FOSL1 APOD SERTAD2 GDF15 HSPA1A HMOX1 ABCC3 BAG2 H2BC21 RBMS1 PPARG MATN2 SQSTM1 KYNU ZMAT3 AKR1C2 CDKN1A FCGBP BASP1 SMAD3 CTSL H2AC6
CES1 TIPARP PIR S100A9 CYP1B1 ME1 S100A8 CREB3L2 MIR22HG IL6 SESN1 STC2 CYP1A1 AKR1C1 TRIM16

Decreased expression (73):
RTN1 NUSAP1 MKI67 KIF2C CKS1B TMEM106C CCNA2 SPTSSA TRPS1 CDK1 RRM1 JCHAIN PDP1 PBK AURKB E2F8 ATAD2 COL1A2 MAD2L1 ASPN CDC6 DEPTOR FEN1 GINS1 H4C3
CDC45 BIRC5 CENPM FOXM1 KIF11 UBE2C RNASE4 PLEKHM1 EXPH5 GUCY1B1 CDKN3 ZWINT POSTN SMC2 NRGN RAD51AP1 SNX7 CDT1 NIBAN1 SOX9 DSCC1 RFC5 NMU RFC3 RANBP1
PLA2G7 TOP2A LYZ MELK RAB31 GUCY1A1 TYMS HLA-DQA1 ASPM NDC80 ASF1B YWHAE DTL RACGAP1 RRM2 CENPU NEK2 SULF1 ALDH2 GINS2 IDH2 MCM7 GPNMB
